Gene set: A549 MOMELOTINIB 100NM 24H
Species: Homo sapiens
Database: Enrichr library Sciplex Drug Perturbation Signatures 2025
Set type: genes differentially expressed after treatment with a drug or compound
Resource: https://jaspar.elixir.no/

Up-regulated or higher (499):
CAP1, JUP, CD151, ITGB5, AKR1C1, EXOSC1, PLEKHA1, RTN4, TRAM1, TNS3, TUBA1B, CDCA8, BAG3, AKR1B1, AKR1B10, LYN, AHNAK2, SLC2A3, ZFHX3, ASPM, KHDC4, CDKAL1, PLPP3, S100A4, SEPTIN7,
MGME1, ST8SIA4, SREK1IP1, TPM2, CLTC, UNKL, GNAQ, ANXA2, ITCH, DNAJC22, ATXN10, KPNB1, RAB5A, SMARCA1, ZNF566, TOP1, TACR1, ATP1A4, ADNP, CBR1, UGDH, GCN1, RPL27, DSC3, SSB,
SMG1, PLEKHH2, PRP4K, LRRC8A, CCNI, ALDH3A1, UBE2M, WDFY3, TRIP11, VCP, PABPC1, GK5, PSMA1, MRTFB, XPO1, PTCD3, PAPSS2, SERGEF, EPHX1, CHST11, ADCY9, PLA2G4A, MICOS13, STRBP, SLC25A3,
ARL6IP6, RPL27A, PKM, RNGTT, ODR4, GPS2, RAB8A, FTL, RANBP10, TCF7L2, MMS22L, CHCHD2, BBS4, TUFM, TMEM33, CEACAM6, DIS3L, SMIM44, NUCB1, EEF1D, TMEM106B, CCNL1, SH3BP5, SMAD3, ZNF652,
CCDC90B, GOLGA3, CCT3, NR6A1, ATP5F1E, XRCC6, DLGAP3, NCOA3, PLAAT3, SPC25, TMEM132A, SRC, BPTF, SELENOI, MAP3K14, FSAF1, ATP5F1B, EZH2, DNM3, ERC2, BRCA1, YWHAB, SERPINE1, LRCH1, MIA3,
ERC1, ROCK2, CUEDC1, PRSS23, RECQL, ELOVL6, NME1, RAN, AP1G1, HNRNPR, ARPC1B, STIP1, CHLSN, BLTP2, CERT1, SETD2, BTBD1, RC3H1, TOM1L2, DIDO1, CARNMT1, ADPGK, UBLCP1, CHD1, ACADM,
BAZ1A, METTL16, HSP90AA1, TMEM41B, PAICS, TMEM120B, RHOT1, ZMYM4, XPNPEP3, TRPM7, PTEN, H2AC6, MARF1, FAM168A, CDC42BPA, TOP2B, GRIN2B, MBNL2, COX5A, USP4, TDRD3, PRR13, PPP1CC, EPB41L4A, SPPL3,
EEA1, PRKCE, VPS72, NUP155, BSG, ELMOD3, ERCC6L2, SYTL2, NFIA, DHCR24, RCOR1, COPS3, SLC3A2, CNTN1, TACC1, DARS1, MAP2K2, LLGL2, BRD4, DST, CD99L2, RIPK1, FAT1, EDN1, TPM3,
GARRE1, PACS1, TMBIM6, ZDHHC5, MMAB, SLC12A2, BRI3BP, OSGIN2, SCD5, ATF6, GNAS, TACC3, PFN1, SPCS2, STIL, ALMS1, GSR, NUMA1, DNAJC10, TNKS, MAVS, PDZD8, KIF23, ENSA, COP1,
CNNM1, PLD5, STK38, INPP5B, RBBP7, GDNF, PA2G4, HADHA, EXOC3, KRT18, PCBD1, TSPAN15, PRELID1, RHBDD2, S100A6, CCAR1, HSPBP1, KRT7, EIF3L, ARF3, SUFU, MYCBP2, PPFIA1, S100A10, SLC27A2,
COL5A2, MYRF, SKA2, ALG3, CEP170, ZBED4, PLEC, SUZ12, TMEM230, PTPRJ, TM7SF3, SPG7, SPAST, RPN1, ATXN2, TMED3, SUMO2, PGAP6, UBL4A, CPSF6, ECPAS, INO80D, RBM20, BCL9L, CCND3,
RPL7, RUVBL2, VPS25, DDX3X, DOCK1, TIGAR, PPA1, WEE1, CD320, CEMIP2, DDHD1, DHX33, PDE4B, TJP3, KTN1, LRP5, ATP5MC2, PDXDC1, CYTH1, MICAL3, SLC12A9, DGKG, KIF5B, ATP6V0D1, ETFA,
POTEF, ITGB3BP, KIFBP, GALNT1, AURKA, TRIM28, RAB2A, SLC7A5, ASXL2, CHURC1-FNTB, NPEPPS, HIPK3, KPNA6, ATP6V0A1, PRC1, GNA13, SSR2, AKR1C3, CD109, MARK3, ADAM10, UCHL1, MARK2, CSE1L, EPDR1,
NF1, RAB7A, ZMYM2, POLR1A, SLC35B4, SLC38A1, SFPQ, TARS1, ANKRD17, COX4I1, OXNAD1, MANBA, RNF217, GYS1, SACS, GPRC5A, LMBR1, NAT10, LAMB1, PRKAR2A, DDX56, CARHSP1, CADM2, RAI1, TMEM131,
PHGDH, DCBLD1, GCLM, TOMM6, TUBGCP2, EGLN1, RNF126, ZFAND3, NCEH1, SLC7A11, DSTN, NUAK2, CPEB2, KRT8, STAM2, NQO1, PPP1R12A, ABTB3, MUSK, AKR1C2, TXNRD1, PTGES3, VSIR, ATAD2, GPR75-ASB3,
P4HB, RBFOX2, NRCAM, FASN, ALG13, PTP4A2, ANXA1, TAGLN2, GEN1, PPM1G, PIAS2, RAB10, ABCC2, KCNK5, SDF2, CDC45, CPNE1, IMMT, SLC25A25, DHX9, VMP1, UXS1, RPL41, NSA2, CHD3,
ATF7IP2, TOP6BL, TSPAN4, CPLX2, PCSK6, LOXL2, GPX2, FUT8, NUP160, CHML, GAPDH, ABHD12, CALR, LDLR, CD63, TTC23, DPYSL2, CMIP, ACLY, ST3GAL2, ACTN4, TBC1D4, DLG5, ELP4, BTBD7,
IRF3, BAZ2A, GPS1, ENO1, LAPTM4B, RO60, PEBP1, CMTM4, RAD9A, SCD, FLNB, ARPC2, RALGAPA2, IL6ST, MAGED1, PI4KA, EPB41L5, DDX51, PRRC2C, MORF4L1, SCGB1D1, NT5C3A, CTSD, TKT, POLK,
SCAF4, SIGMAR1, CPNE8, NPDC1, PSENEN, AGR2, TBC1D16, ALDH1A1, MPHOSPH10, UBE2D2, PLCE1, SLC25A2, PGRMC1, ZDHHC24, PRKD2, E2F3, NCAPG2, ARL4C, SLC35F6, TBC1D22A, CLPTM1L, TMEM184C, DLGAP4, WAPL, OSBP,
RPTOR, SULT2B1, TUT7, AREG, SSH2, SNX25, TMBIM4, RPS23, LRRC59, GTF2IRD1, CDC50A, CEP85, ATP2A2, YBX3, GSK3B, APRT, SHANK2, ENOX2, SNRPD2, POLR2L, ZMYND11, HSP90B1, UBC, LMAN2

Down-regulated or lower (500):
ZNF146 VIM LTB4R PCBP2 ST6GAL2 PSPH MACROD2 LRIG3 PTK2 PM20D1 CABIN1 SIL1 HNF1A PAWR SVIL CCDC92 ARHGEF28 LARP1 PDE4D PLEKHA5 STK24 CD44 SLC6A6 PGRMC2 RAI14
CAPNS1 RB1CC1 DENND4C LRP10 COPE FCGBP PAPPA DCAF5 TRIP12 SPRED2 PTMA MLPH TACC2 EEF2 DHX57 DDX17 SYNGAP1 RPH3AL FNDC3B SLC16A3 FGD4 NIBAN2 IQGAP1 FOSL1 CDC42BPB
SPAG1 JMJD1C RPS8 CSTPP1 AEBP2 UBE2V2 EML4 TGM2 CUX1 NRG1 MPRIP NR3C1 GOLGA4 PROSER3 SPATS2L USP34 NHSL1 SLC35F3 FMN1 RRAS2 CLDN2 THSD4 ASH1L ZCCHC7 CNKSR2
RNF115 CLASP1 DNMT3A NT5C2 LARGE1 ABI2 CAPRIN2 LINGO2 SCAI NCOR1 EZR MCFD2 HERC4 RPL8 CCNY ARID1A PSEN1 WDR33 SETBP1 LUC7L3 COL4A5 FBXO46 GPATCH8 HDGF MTA3
ABCC1 CNTNAP3 FOXK2 DENND5B TBL1XR1 B4GALT1 LDLRAD4 UBR1 PTPRF PDE8A CTNND1 TET3 ZNRF3 FBXO11 PTGR1 WDR11 FRMD3 TNPO2 MON2 PHF21A ASPH EFNA5 R3HDM1 TMEM263 CDC123
NSRP1 ATP5F1A FZD2 MTUS1 YEATS2 COBL VAPA PRKDC TGIF1 ALG8 FARP2 EXOC4 PDE1C BNIP2 RAP1GAP2 UBAP2 HSP90AB1 RNF216 CLYBL SEC63 PLS1 FN1 RPS16 PER2 RPL15
TM4SF20 NDUFB7 TLN1 RBM26 PDGFD APP NECTIN2 RPL19 LRSAM1 AK3 PDE3A PPP1R21 RPL37A TEAD1 UNC13A ACTR2 FKBP10 GART FAM107B DAPK1 FOXP1 SIPA1L3 TRAK1 GRAMD1B APBB2
CANX GLG1 UHRF2 RSF1 RAB11A ARFGEF2 OSBPL1A CACNA1D NOL10 DNMBP PRTG COG5 MAP3K5 PDE10A TNFRSF10B IGF1R BMP6 TNRC6B DHX32 HIBADH PLD3 MLLT3 PSME4 PIBF1 RAP1B
VPS35L MKLN1 TMTC2 KANSL1 STX1A ATP6AP1 MSI2 WWC2 PPA2 MED13L RBM14-RBM4 BMPR1B NEMF ALDH3B1 DOCK10 SH3D19 ARHGEF3 RPS9 PRPF40B CAMSAP2 UPF3B ANTXR1 ERMP1 PSD3 DNAH14
OPA3 ETV6 SYAP1 TBC1D8 UBA2 MAP3K21 EIF3A LRP12 SPIRE1 DNAJC3 API5 CLIP2 MUC5B ZNF609 RDH10 UBTF PPP1R7 SLTM HAUS6 MIER1 USP32 NSMCE2 KLF5 RABAC1 PRPF40A
SLC41A2 RAB1A MTDH NCOA2 OXR1 HUWE1 WDR72 AKAP13 GBE1 PARD6B DGKD GPRIN3 PUM2 TENT2 PKN1 SLCO3A1 CKAP4 CRK SEPTIN6 CCDC12 GTF3C4 NT5DC1 YIPF4 KIAA1958 RBFOX3
HIP1 CHCHD3 HSPA9 ASXL1 ATG7 SETD7 SLC23A1 DCBLD2 ITSN1 HNRNPF CREBBP PDIA6 PAK4 MYO10 MYO18A ARHGAP26 RPL6 ZDHHC9 NUMB RPL32 TMTC3 FAU ARHGAP5 MAP4K3 AP2B1
PITPNA CATSPERB PRAG1 CTTN MGAT5 GPR107 VCAN POC1B DNAJC5 BICC1 CACNA2D1 LIMCH1 TC2N RPS14 PPARG PAN3 SPECC1 PRKCA SLC35E1 ASAH1 BAIAP2L1 EXOC2 MED27 RARRES1 HECTD4
CA12 KDM5B GRAMD1A TPR RPL18 ITGB1BP1 EXOC6B MGA SRGAP1 PRPF38B NFE2L2 RPS19 AKT3 H3-3B ITSN2 GABARAPL1 UBE3C TP63 RNF213 PPP4R3A VGLL4 POU2F1 UBE2G1 ABCC3 DENND4A
NR2F2 NBEA DSPP PPP5C BRIP1 HDGFL3 MORC4 SSH1 ATP6V1C1 POLDIP3 LRRC58 GALNT10 ARL15 EHBP1 KYNU CYP24A1 OPHN1 CLIP1 EPC1 PDSS2 R3HDM2 BIRC6 TOM1L1 TBCK RPN2
TTC17 AGAP1 LRPPRC SSR1 RPS6KA3 STX8 TPM1 RPL13A LPP SYT1 MTHFD1L MBOAT7 MRPL13 MYO5C YWHAE RHPN2 TFCP2 IREB2 RPL37 HDAC8 VPS13B MED13 DNM2 MCU PGK1
CRIM1 DDX5 URI1 FGD6 RERE APTX AOPEP GPCPD1 MAML3 YWHAG RNF19A PDK3 ZC3HAV1 NKTR DYRK1A LPGAT1 UBE2E2 CBR4 WDR70 DIS3L2 ELOF1 ALDH3A2 TNPO1 PFKFB3 ZFAND6
SLC39A11 NSD2 COA1 PITPNC1 RACK1 CAMKMT KIDINS220 SMAD2 PDE7B KCTD3 RPRD2 SRRM2 RAB3B BCL2L1 SENP6 TJP1 PDLIM5 ATRX PCBD2 ZNF766 SFXN1 NUDT19 FGB PARD3 CRTC3
TTL PMEPA1 RABL6 PIP5K1A RFX7 FGA ZFR ITFG1 AP3B1 RICTOR DTNB MAST4 KLHL20 NPAS2 SOX4 BBX DOCK5 WDR43 UBASH3B DDX6 NAV1 FAM120C IMMP2L CUL2 MAPK1IP1L
MAML2 NFAT5 PTPN12 CLU TRIO UNC13B ITGB1 SGCD PTPRK CBFB CHPT1 BAZ1B MUC5AC NTRK3 RPLP0 CAMK1D MAP4 WWC1 ZFP36L1 AGO3 NDE1 P4HA1 ZBTB20 WWTR1 TCF12
